adiphenine-1872
Homo sapiens, Harmonizome dataset CMAP Signatures of Differentially Expressed Genes for Small Molecules

Set type: small molecule perturbation
Association: gene-small molecule associations by differential expression of gene following small molecule perturbation
Measurement: gene expression by microarray

Increased expression (98):
CILK1, PAQR3, SLC25A44, CRYBB2P1, SSH3, WDHD1, RBM5, ACTA2, CYP27B1, AP1G2, PIDD1, EIF1, PLAGL1, DHRS11, N4BP2L2, ANXA3, FUS, GK, ZBTB35, PPFIBP1, ZC2HC1A, PEX26, MCPH1, ZNF280D, BABAM2,
RPS2, AP5Z1, DNAJB4, RNF121, LSM14B, GGCX, ATP11A, ZHX3, PPM1G, CDR2L, SLC35E3, SLC48A1, BICD2, PTP4A1, KRCC1, OXR1, CYSLTR1, PBXIP1, STOML1, LACTB2, PSD3, SSBP1, AAMDC, TFR2, PHACTR1,
YTHDC1, NCOA2, CMAHP, ZBTB40, EEF2KMT, SLC38A6, SLFN12, RAD17, JAK2, TSPAN13, APPL2, RTL10, STAM2, EHBP1, BBS4, ARF6, PPIA, CD59, MYB, NDE1, DGAT1, UBE2B, ZNF324, NFRKB, COPS8,
UGCG, ZW10, MDFIC, ZNF573, ING1, UBOX5, LSM4, LAMP1, CTBP2, SIDT2, OGFOD2, RHOQ, RPS6KB1, BTBD8, CDK13, WBP4, MLLT10, ADK, KRIT1, ANKRD12, CREM, ING4, PIAS4

Decreased expression (100):
TGFBRAP1, UBE2NL, TNFSF9, AGO4, TRIM26, LRFN4, USP19, KDM8, AGPAT3, LAIR2, SLC5A5, DNAJB2, MAGEF1, GSPT2, CCDC88C, PYGB, YJU2B, ZBTB25, PROCR, TMEM120B, CLCF1, TESK1, GTF2IRD1, CYP17A1, FAM184A,
SLC2A6, ZNF629, LY6E, FAAP100, H2AC14, ADAMTS1, PDZD7, OR7E47P, ALPK1, OR7E156P, RNF126P1, CCDC85C, SFMBT1, OCEL1, ENO3, TTPAL, ABCF3, PCSK7, HCAR3, RHBDF1, CBL, CEP170B, PRR7, IFIT1, MBOAT2,
ENTPD7, LRP5, SLC44A1, GPR85, TMEM140, SHPK, CD70, GALK1, FBXL7, EEF1A2, SULT1A2, ZNF197, ZC3H3, ARMC7, UNC93B1, SPAG4, CPNE7, BAP1, GTPBP6, ZNF32, RAB33A, ACP3, ZNF675, STX1A, RIN1,
ZNF747, ODF2, ZNF574, RRS1, GIPC1, MRM1, RAB17, ZNF480, STEAP3, BICRA, SCGB2A2, VPS11, LPAR4, GSDMD, NPFFR1, BPHL, BTBD2, SLC7A7, C3, SYCP2, INO80D, PLCB3, HSPBP1, GNL3LP1, SLC12A7
